# ZNF296

Organism: Homo sapiens
Source: CM4AI KOLF21J CRISPRi Gene Perturbation Atlas, Harmonizome

Up-regulated genes (231):
ABRA, SHE, MLANA, NDST4, MEIOSIN, SIX6, GJD2, NR1H4, GTF2A1L, APH1B, MEOX1, C7, HOXB6, SGPP2, SLC7A13, ZNF648, KRTDAP, H1-6, SLC38A8, PRDM8, SPAM1, GNRH2, SOSTDC1, ADRB2, ELAVL4,
EFNB2, CIITA, PGBDF, SFTPB, TNXB, COL17A1, TTC27, KLB, LAPTM5, HLA-DPA1, SUCO, GSTM5, C19orf38, BTNL2, AADACL3, CFAP299, TRIM75, RERGL, CAPN9, UCN, SPOCK2, SAMD13, ANKRD55, GJB6, HORMAD2,
PNLDC1, ADRA2A, LRRN4CL, ASB17, FAM186A, TRIM63, PRAP1, INTS2, TBX2, WASF3, TBX22, UBE2U, AGTR1, GOLGA6B, CHRM1, MISO1, ZNF467, AGT, PLEKHN1, LRRIQ4, WFDC8, H3-7, OR2A5, SIX1, ZNF329,
GFI1, C15orf62, OPN1SW, CFAP97D2, SPI1, TF, CCL25, MS4A6E, PRSS21, SLC2A7, CSTL1, SLC17A3, KCNK7, ELK4, CCR9, DLK2, SEMA3G, MYOC, UBXN10, ZNF80, GBX1, KCNK15, OTOF, STRN3, NLRP14,
ARID4B, ADIRF, ATOH1, TBC1D3B, TAF1L, OR1R1, PITPNM1, EBF3, MBD4, CRYBA1, ABCA10, KLK11, TMPRSS11F, FNDC1, DPF3, PLA2G10, HOXB3, TESPA1, MEPE, PLA2G2A, NOD2, PIGZ, BANP, CD80, KCND1,
MUC20, TSPAN1, LRTM2, ZNF98, DNAAF10, MESP2, MTNR1B, FAM111B, NPIPA5, DDAH2, HLA-DQB1, EPX, ZBTB42, FRMD1, PTH, OR2J3, CDC20B, F2RL2, KCNT1, LANCL3, KCNH6, FHL1, NF1, CHMP2A, S100B,
SPATA31G1, PGBD1, PPP1R3C, MYO18B, IL9R, KCNE4, PLCL1, IL4R, SLCO2B1, ADAM2, ZNF285, ZNF8, VSTM1, WNT16, OXER1, GPR33, FYTTD1, VTN, CD37, SPINT4, MED1, VNN2, IFIT1, BIN2, DEFB131B,
CYP3A43, LRRIQ3, CYP2A6, SLAMF1, TRPM1, PRTN3, NEUROG3, DCAF4L1, DYNAP, IHO1, EXTL1, KCNK3, OR51I2, SLC30A9, STOML1, HTR3B, LRRD1, RGS11, ARAP1, EDN1, RPLP0, TNNI1, AKR1C2, F2, HTR6,
WDR64, MAGED4, PMFBP1, BHLHA9, TNFSF8, VEGFD, APOC2, SPTBN5, NGB, PYHIN1, RAB4A, CHCT1, TOMM20L, CD53, IPO8, DPH3, EDN3, MB, TNFSF18, NCF1, NLRC3, ZYG11B, MAP3K7CL, CLDN22, LY6G6C,
EEF1AKMT2, C11orf42, FGF17, CCDC17, C8orf90, CEACAM8
